# MRE11

Organism: Homo sapiens
Source: Harmonizome dataset LINCS L1000 CMAP CRISPR Knockout Consensus Signatures
Set type: gene perturbation
Association: gene-gene associations by differential expression of gene A following perturbation of gene B
Measurement: gene expression by L1000 assay

Increased expression (250):
XIC TUBB2A RARRES1 CLCA4 CXCL8 CLDN8 ATF3 FCGBP ADM CRYAB MAP7 PEG10 H1-2 KYNU STC1 EHF MUC4 CSTA CSRP2 KLF4 HSPB1 RCAN1 POSTN MT1X CLDN7
SGCE DHRS9 FABP7 TCN1 S100A10 GRB7 TSPAN1 MUC2 KRT81 S100A9 SERPINA3 EIF5A BAMBI HSD11B2 BTG1 GABRP CXCL1 DDX11 F3 MAP1LC3B GOLT1B PIGR MS4A12 ETHE1 CAST
PTP4A1 ZG16 CCL20 CHI3L2 SGK1 LXN CA2 MREG DHDDS CA4 NRCAM CD14 C3 ADAMDEC1 RB1 MEN1 ZMAT3 BBOX1 TNFAIP3 MAFB ZIC1 GCNT3 PMAIP1 SLC2A5 YBX3
CLEC2B CHI3L1 S100A14 PALLD GPNMB SLC35G2 CHGB GLUL CA12 SSR3 CITED2 KRT15 ARPP19 SERPINB2 TSC22D1 DUSP10 CLCA1 FGF1 TCL1A PROM1 HOXC6 HSPA6 CRK TRIB2 HSPA2
PLK1 EDN3 CXADR CREB3L2 EIF2S3 LCN2 PCDH9 NMD3 LTF PODXL CD59 GSN NCK1 PPP1R15A S100B SCPEP1 RELB CXCL12 ZYX SLC26A3 NRN1 KLHL24 SOD2 KLF9 BLNK
CDKN1A CHP1 CD36 TUBB2B H2BC5 ANGPT1 FUT3 FGF13 LYN GUCA2A CASP2 IKBKE EMP1 SLC6A14 IRF6 HEY1 PRNP SLC35A3 GPM6A MMP9 ATP6V1D JUNB SMPDL3A TCTA SOX10
PTHLH KPNA4 SHC1 AQP8 MYO1B MFAP5 RGCC RIMS3 PTPN7 DRC9 DKK1 EGR1 FXYD3 STMN2 CRABP2 KLF6 TPBG PITPNC1 IFRD1 AP1S2 ESRP1 SATB2 VGLL4 PI3 ROPN1B
UBE2S IFNGR1 CEMIP PTPRZ1 TFF1 PADI2 GALNT12 ALDH3A1 CD177 NQO1 FN1 POU2AF1 AQP3 ABHD4 CALD1 REG1A ISG20 C1QBP BIK B3GNT2 ACTA2 TICAM1 SLC5A6 H2AC6 MAFF
RNF167 ANXA2 CXCL2 TPM4 ARHGEF3 COL15A1 TGFA DNAJC6 TUBB3 ITM2C GADD45A CCNB1IP1 CLMN CMAHP CNTN1 IGFBP5 RTCA GSR CD9 ACKR3 DNAJB9 CXCL3 SAV1 NIP7 CAMK2N1
L1CAM EHBP1 NPIPB3 CHRNA3 C3orf52 PLCB1 P2RX5 POLDIP2 CFAP20 RSL1D1 GNA13 NFIL3 RNF125 NEU1 MUC1 ATP2C2 PDZK1IP1 TNC AGAP1 PEG3 ADAMTS5 LGALS2 TSC22D3 IER5 CD79A

Decreased expression (249):
RPS4Y1, EIF1AY, DNAJA3, KDM5D, SIRT3, DAPK1, ELN, LGR5, ITGBL1, SCGB1D2, TLCD3A, BST2, PDGFC, MET, ITPR3, ALDH2, IL7R, POLR2L, ACOT9, FBLN1, BGN, HERC5, COL4A3, PBX1, ERG,
LRRC17, AMIGO2, ALOX5, ANXA3, DDAH1, C7, COMP, ID1, DDX3Y, TIMP1, MYBL1, ADGRF5, ICMT, SLC16A5, FIS1, IFITM1, SORL1, FBP1, MFAP2, ANXA10, RXRA, DACH1, TBL1X, CCDC92, PPARG,
CDC7, FGFR3, PTGIS, CAMKK2, MGRN1, TNS3, XYLT1, GSTM3, ANO1, PXDN, TPSAB1, C9, USP9Y, ADIRF, GALNT10, MMP2, NSD2, SCUBE2, MN1, FBN2, SERPINB9, TNNI2, PRKCZ, PTP4A3, CDKN2A,
MOXD1, FZD10, C4BPA, NELL2, FANCL, NCAPD3, ABCC4, OLFM4, SRPRA, CSGALNACT1, IRAK1, MECOM, PDE10A, SPINK1, HYOU1, F5, SMAD6, SUB1, IGFBP1, LTA4H, LDOC1, SDC1, AMACR, SFTPD, SLIT2,
GATA2, C2CD5, ACSL5, SLC37A4, CYP2C8, ESR1, SUSD5, DHX15, SLC7A8, CTSZ, ZBTB20, ASPN, ZNF589, NXN, NBL1, FXYD1, FAM193A, ERBB2, COL14A1, SLCO3A1, GUSB, CA3, USP48, NAV2, WWC3,
LDB2, HNRNPD, GBA1LP, IFITM2, PLEKHA5, CTSK, UBL4A, MICAL2, MYBPC1, WFS1, P3H2, FERMT1, ZCCHC24, SUOX, SKIC2, KRT18, MTCL1, ZNF423, RIC8A, CDK11A, RBM26, PTP4A2, CYP2B6, TALDO1, PFAS,
SLC22A1, OAS3, CBR4, VPS28, DENND5A, TXNDC9, ITIH3, CACNA1D, HOPX, TSPAN8, TMCC1, NDNF, KANK2, DUSP4, CD93, HPN, STK10, MPRIP, NAP1L4, ADGRL2, SAMSN1, RDH14, HGSNAT, ANGEL2, E2F3,
LYZ, HNRNPA2B1, VCAM1, GSTP1, ABCC6, CKM, NAT1, AP2A2, PSMD2, EFEMP2, PLEKHM1, BRD3, TOMM34, PHKA2, GPR143, ISLR, CPA3, CBS, KLHL41, GRP, MYL11, PYGM, SIM2, BCAT2, JADE1,
IMPA2, KIF20A, LEPR, CBX3, NHS, FSTL1, CRHBP, SLC3A1, CRISPLD2, SMCHD1, MANSC1, TIMM17B, MYBPC2, LDHA, F9, SLC38A4, PASK, TM4SF4, DNMT1, VDAC1, CYP39A1, LIMCH1, TENT4A, COQ8A, KLK2,
SLC25A15, ADAR, TRIM5, MYOM1, APOF, LOXL1, HNRNPA3, NKTR, C1orf216, PRKDC, RESF1, PON1, KIAA0232, EHD2, ACADVL, ECHDC3, MEF2C, WDFY3, COL5A2, TMSB15A, DVL1, SLC25A14, GLS, PSMD13

Link: https://ncbi.nlm.nih.gov/gene/4361
